Pilaralisib
Homo sapiens, Enrichr library LINCS L1000 Chem Pert Consensus Sigs

Set type: genes differentially expressed after treatment with a drug or compound
Resource: https://maayanlab.cloud/sigcom-lincs/#/Download

Up-regulated or higher (247):
AK4, AKAP1, AKAP12, ALDH1A3, ALDH6A1, AMIGO2, AMT, ANP32B, ANXA10, ANXA6, APOD, ASCL1, ASRGL1, ATP5MC2, AZU1, BAX, BIN1, BLNK, BPIFA1, CA12, CCL20, CCND2, CD200, CDC7, CDKN1B,
CEACAM5, CHL1, CHRDL1, CIRBP, CLDN3, CLEC11A, CMTM6, CNNM3, COPS7A, COX7A1, CRLF1, CRYAB, CRYM, CST7, CTSG, CXCL1, CXCL5, CXCL6, CXCL8, CYBA, DDB2, DDX3Y, DES, DIPK1A, DLST,
DNMBP, DOK5, DPY19L4, DUT, ECHDC2, EEF1D, EFEMP2, ELANE, ELF3, ELK3, ERBB2, ESR1, ETV4, ETV5, EVA1B, F5, FAM216A, FAM3C, FAM50B, FBLN5, FGL1, FKBP10, GABRP, GALNT11, GATM,
GNA14, GOLGA8A, GPR137B, GPR183, GPSM2, GRAMD1C, GREB1, GSDME, GSPT2, GSTT1, GTPBP8, HBB, HEATR1, HELLS, HNMT, HOMER1, HS3ST1, IDH2, IER3IP1, IFRD2, IGFBP2, IMPDH2, ING3, INSR, ISLR,
JADE1, KCND3, KDM5D, KLK11, KRT15, KRT23, LCN2, LMNB1, LONP2, LSM5, MACROD1, MAGED1, MAN1C1, MAT2A, MBP, ME3, MGP, MMP7, MPO, MRPS2, MRPS35, MSMB, MT1E, MT1F, MT1X,
MUC16, MUC5AC, MUC5B, MXRA7, MYBPC1, MYC, MYO5C, NDRG2, NES, NFATC3, NFIB, NKG7, NME5, NOP53, NR1D2, NR2F2, NUCKS1, OXTR, PBX1, PCCB, PCP4, PDCD4, PDLIM3, PDLIM4, PDZK1IP1,
PEG3, PENK, PIK3R1, PKIA, PLAC8, POLE2, POLG2, PPIB, PROM1, PSCA, PSTPIP2, PTGES, PTGIS, PTX3, RAB14, RAB40B, RAD23B, RAMP1, RASA4, REEP1, RETREG3, RFC2, RFC5, RNASE2, RNASE3,
RNASET2, RNF167, RPS27L, RPS4Y1, S100P, SCG5, SCRG1, SEC14L2, SEMA4C, SERPINA3, SFRP1, SH3YL1, SLC24A1, SLC24A3, SMARCD2, SMARCD3, SOBP, SORBS2, SORBS3, SORL1, SPAG16, SPINK1, SPRY2, SRC, SRPX,
SRPX2, STAT3, STOM, SYNE1, SYNM, TARP, TCN1, TESC, TF, TFCP2L1, TFF1, THAP10, THBS4, THYN1, TIAM1, TM7SF3, TM9SF3, TMC5, TMT1A, TNFAIP3, TNFRSF1A, TOR1AIP1, TPM2, TRAPPC3, TRIP6,
TSPYL5, TXNDC9, TXNIP, UGCG, UQCRH, USP4, VAV3, VDAC1, WDTC1, YBX3, YPEL1, ZBTB16, ZBTB18, ZBTB38, ZHX2, ZMAT3, ZNF148, ZNF264, ZNF432, ZNF551, ZNF586, ZNF91

Down-regulated or lower (240):
ACKR3, ACLY, ACO2, ADAMDEC1, ADM, AIM2, AKR1C2, AKR1C3, ANGPT1, ANOS1, ANXA2, APOBEC3A, ARNT2, ASNS, ATF3, BCAT1, BLVRB, BTG3, CA2, CADM1, CASP1, CASP7, CAV1, CCN3, CCNB1,
CD14, CD55, CD86, CDA, CDH1, CDKN1C, CDKN3, CEACAM1, CEBPB, CEBPG, CES3, CHAC1, CHGB, CHN1, CHORDC1, CHST15, CKS1B, CLCN3, CLEC2B, CLEC7A, COL15A1, COL18A1, COL5A2, COMMD3, CORO1C,
CPB1, CPE, CREG1, CRIP1, CSRP2, CSTA, CTNND1, CXADR, CXCL10, CXCL11, CXCL13, CXCL9, DCT, DDIT3, DNAJA1, DNAJA3, DNAJC6, EGLN3, EGR1, EHBP1, EIF2S2, EIF5, ELL2, EPB41L3, EVI2A,
EXT1, EZR, FASN, FGFR2, FGL2, FKBP1A, FOLR1, FOSB, FTH1, FZD5, GADD45A, GBP1, GCG, GCH1, GJA1, GLS, GNAI1, GUCA2A, HERPUD1, HEY1, HMGCS1, HOXD1, HPCAL1, HSPA4, HSPA6,
HSPA9, ID1, ID2, ID3, IDO1, IFI30, IFRD1, IGF2BP3, ISG15, ITGA6, ITGB1, IVNS1ABP, JCHAIN, JUNB, KCNK12, L1CAM, LEF1, LGALS2, LHFPL2, LMO3, LRRC15, LRRC8D, MAFB, MAGEA3, MAP7,
MBOAT7, MEST, MGAM, MICAL2, MS4A12, MYO1B, MYO1D, MYOF, NCF2, NDFIP1, NEDD9, NHERF1, NOTCH1, NPC1, NQO2, NR4A1, NR4A2, NXN, ODC1, P3H2, PCK1, PDGFC, PEG10, PELI1, PERP,
PGD, PHLDA2, PI3, PIEZO2, PIP5K1B, PKM, PLA2G4A, PLEKHM1, PLK2, PLS3, PLXNB2, PLXNC1, PMP22, PON3, POSTN, PPP1R15A, PRAME, PRPH, PSAT1, PSMF1, PTGER4, PTK2, PTTG1IP, RAB1A, RALB,
RGCC, RGS1, RGS13, RGS16, RGS2, RHOB, RND3, ROBO1, RSAD2, S100A10, SCARB2, SCD, SCGB1D2, SEL1L, SERPINI1, SH3BP4, SHC1, SHTN1, SI, SIK1, SLC16A1, SLC26A3, SLC39A14, SLC3A2, SLC7A11,
SLC7A7, SLPI, SNAI2, SNAP25, SNX10, SPARCL1, SPEN, SPP1, SSX1, STAM, STK39, STMN2, STXBP6, SV2B, TENM3, TESK1, TFRC, TGFB1, TIMP3, TNS3, TOX, TPD52, TPM4, TPP1, TPSAB1,
TPSB2, TRIB3, TSC22D3, TSPAN13, TUBA4A, TUBB2A, TYRP1, UBE2E3, UCHL1, UFM1, UGT2B17, VSNL1, YME1L1, YWHAH, ZG16
